Gene set: CPC013 HA1E 6H-BRD-K68202742 (trichostatin a)-10.0
Species: Homo sapiens
Database: Enrichr library LINCS L1000 Chem Pert
Set type: genes differentially expressed after treatment with a drug or compound
Resource: https://clue.io/

Up-regulated or higher (87):
- LINC00115 (long independently transcribed non-coding RNA 115)
- RETREG2 (reticulophagy regulator family member 2)
- LARP1 (La ribonucleoprotein 1, translational regulator)
- APBB2 (amyloid beta precursor protein binding family B member 2)
- CACNA1G (calcium voltage-gated channel subunit alpha1 G)
- NPHP4 (nephrocystin 4)
- MTERF3 (mitochondrial transcription termination factor 3)
- ADAP1 (ArfGAP with dual PH domains 1)
- PPIL2 (peptidylprolyl isomerase like 2)
- COPS8 (COP9 signalosome subunit 8)
- PLEKHH3 (pleckstrin homology, MyTH4 and FERM domain containing H3)
- APOBEC3A (apolipoprotein B mRNA editing enzyme catalytic subunit 3A)
- TCP11L1 (t-complex 11 like 1)
- KRT5 (keratin 5)
- APOBEC3B (apolipoprotein B mRNA editing enzyme catalytic subunit 3B)
- FBXO24 (F-box protein 24)
- BCL6 (BCL6 transcription repressor)
- CTAG2 (cancer/testis antigen 2)
- PLPBP (pyridoxal phosphate binding protein)
- FRMPD1 (FERM and PDZ domain containing 1)
- SLCO5A1 (solute carrier organic anion transporter family member 5A1)
- CCDC144A (coiled-coil domain containing 144A)
- ADAMTS8 (ADAM metallopeptidase with thrombospondin type 1 motif 8)
- MEIS3P1 (Meis homeobox 3 pseudogene 1)
- MTMR7 (myotubularin related protein 7)
- ITIH3 (inter-alpha-trypsin inhibitor heavy chain 3)
- UGDH (UDP-glucose 6-dehydrogenase)
- C14orf93 (chromosome 14 open reading frame 93)
- GBE1 (1,4-alpha-glucan branching enzyme 1)
- CCNA1 (cyclin A1)
- DUSP7 (dual specificity phosphatase 7)
- RAB3GAP2 (RAB3 GTPase activating non-catalytic protein subunit 2)
- CIB2 (calcium and integrin binding family member 2)
- GRN (granulin precursor)
- NR0B1 (nuclear receptor subfamily 0 group B member 1)
- CCL18 (C-C motif chemokine ligand 18)
- DSG2 (desmoglein 2)
- BMAL1 (basic helix-loop-helix ARNT like 1)
- MAP2K2 (mitogen-activated protein kinase kinase 2)
- PRUNE1 (prune exopolyphosphatase 1)
- CRYGC (crystallin gamma C)
- POGLUT2 (protein O-glucosyltransferase 2)
- NCR3 (natural cytotoxicity triggering receptor 3)
- ABI2 (abl interactor 2)
- ARHGDIA (Rho GDP dissociation inhibitor alpha)
- ADCY9 (adenylate cyclase 9)
- PRCP (prolylcarboxypeptidase)
- ITGBL1 (integrin subunit beta like 1)
- IL16 (interleukin 16)
- CBLL1 (Cbl proto-oncogene like 1)
- CDK13 (cyclin dependent kinase 13)
- GABBR2 (gamma-aminobutyric acid type B receptor subunit 2)
- TMEM97 (transmembrane protein 97)
- COCH (cochlin)
- BNIP3 (BCL2 interacting protein 3)
- NAXD (NAD(P)HX dehydratase)
- CACNA1D (calcium voltage-gated channel subunit alpha1 D)
- RAP2A (RAP2A, member of RAS oncogene family)
- COPZ2 (coat protein complex I subunit zeta 2)
- C6orf120 (chromosome 6 open reading frame 120)
- AURKA (aurora kinase A)
- ATP6V0A2 (ATPase H+ transporting V0 subunit a2)
- IFT81 (intraflagellar transport 81)
- PLS1 (plastin 1)
- NBR1 (NBR1 autophagy cargo receptor)
- CYP11A1 (cytochrome P450 family 11 subfamily A member 1)
- RASA1 (RAS p21 protein activator 1)
- NFIB (nuclear factor I B)
- NOLC1 (nucleolar and coiled-body phosphoprotein 1)
- ELAVL4 (ELAV like RNA binding protein 4)
- XK (X-linked Kx blood group antigen, Kell and VPS13A binding protein)
- ITGB4 (integrin subunit beta 4)
- HNRNPH2 (heterogeneous nuclear ribonucleoprotein H2)
- APOOL (apolipoprotein O like)
- VCAM1 (vascular cell adhesion molecule 1)
- AHCYL2 (adenosylhomocysteinase like 2)
- FBXL12 (F-box and leucine rich repeat protein 12)
- ARID1A (AT-rich interaction domain 1A)
- NUDT7 (nudix hydrolase 7)
- ETF1 (eukaryotic translation termination factor 1)
- NR0B2 (nuclear receptor subfamily 0 group B member 2)
- ZNF821 (zinc finger protein 821)
- PROS1 (protein S)
- CAMK2B (calcium/calmodulin dependent protein kinase II beta)
- CALD1 (caldesmon 1)
- MELK (maternal embryonic leucine zipper kinase)
- CYP1A2 (cytochrome P450 family 1 subfamily A member 2)

Down-regulated or lower (88):
- AAGAB (alpha and gamma adaptin binding protein)
- ABCA2 (ATP binding cassette subfamily A member 2)
- ACVR1 (activin A receptor type 1)
- ACYP2 (acylphosphatase 2)
- ADCY2 (adenylate cyclase 2)
- ADCY3 (adenylate cyclase 3)
- AGK (acylglycerol kinase)
- AGXT (alanine--glyoxylate aminotransferase)
- ALX3 (ALX homeobox 3)
- ANXA2P3 (annexin A2 pseudogene 3)
- AP3D1 (adaptor related protein complex 3 subunit delta 1)
- APC2 (APC regulator of Wnt signaling pathway 2)
- APOBEC3G (apolipoprotein B mRNA editing enzyme catalytic subunit 3G)
- ASMT (acetylserotonin O-methyltransferase)
- ATP5PO (ATP synthase peripheral stalk subunit OSCP)
- ATP6V0E2 (ATPase H+ transporting V0 subunit e2)
- BAHCC1 (BAH domain and coiled-coil containing 1)
- BCR (BCR activator of RhoGEF and GTPase)
- BIRC3 (baculoviral IAP repeat containing 3)
- BLZF1 (basic leucine zipper nuclear factor 1)
- BRD4 (bromodomain containing 4)
- BTG3 (BTG anti-proliferation factor 3)
- CACNA1I (calcium voltage-gated channel subunit alpha1 I)
- CALML5 (calmodulin like 5)
- CALY (calcyon neuron specific vesicular protein)
- CAPZB (capping actin protein of muscle Z-line subunit beta)
- CASP3 (caspase 3)
- CCDC25 (coiled-coil domain containing 25)
- CD28 (CD28 molecule)
- CEACAM5 (CEA cell adhesion molecule 5)
- CHD3 (chromodomain helicase DNA binding protein 3)
- CHRNG (cholinergic receptor nicotinic gamma subunit)
- CISD1 (CDGSH iron sulfur domain 1)
- CLDN7 (claudin 7)
- CLEC7A (C-type lectin domain containing 7A)
- COL8A1 (collagen type VIII alpha 1 chain)
- DAXX (death domain associated protein)
- DDX3X (DEAD-box helicase 3 X-linked)
- DHRS2 (dehydrogenase/reductase 2)
- DNAH17 (dynein axonemal heavy chain 17)
- DNAJC4 (DnaJ heat shock protein family (Hsp40) member C4)
- DOCK6 (dedicator of cytokinesis 6)
- DOK4 (docking protein 4)
- DPYD (dihydropyrimidine dehydrogenase)
- DYNC2LI1 (dynein cytoplasmic 2 light intermediate chain 1)
- EIF3M (eukaryotic translation initiation factor 3 subunit M)
- EIF5A (eukaryotic translation initiation factor 5A)
- EML3 (EMAP like 3)
- ERBIN (erbb2 interacting protein)
- FAM149B1 (family with sequence similarity 149 member B1)
- FAM153A (family with sequence similarity 153 member A)
- FANCI (FA complementation group I)
- FDFT1 (farnesyl-diphosphate farnesyltransferase 1)
- FGA (fibrinogen alpha chain)
- GAPDH (glyceraldehyde-3-phosphate dehydrogenase)
- GET1 (guided entry of tail-anchored proteins factor 1)
- GMDS (GDP-mannose 4,6-dehydratase)
- GNPDA1 (glucosamine-6-phosphate deaminase 1)
- HHEX (hematopoietically expressed homeobox)
- HLA-DMA (major histocompatibility complex, class II, DM alpha)
- IL1A (interleukin 1 alpha)
- IL4R (interleukin 4 receptor)
- JMJD6 (jumonji domain containing 6, arginine demethylase and lysine hydroxylase)
- KCNK5 (potassium two pore domain channel subfamily K member 5)
- KDELR2 (KDEL endoplasmic reticulum protein retention receptor 2)
- LYRM1 (LYR motif containing 1)
- MAPKAPK2 (MAPK activated protein kinase 2)
- METRN (meteorin, glial cell differentiation regulator)
- MMP1 (matrix metallopeptidase 1)
- MYL9 (myosin light chain 9)
- NOSIP (nitric oxide synthase interacting protein)
- NUS1P3 (NUS1 pseudogene 3)
- NUSAP1 (nucleolar and spindle associated protein 1)
- PRKAR1B (protein kinase cAMP-dependent type I regulatory subunit beta)
- PSMC6 (proteasome 26S subunit, ATPase 6)
- PTGES (prostaglandin E synthase)
- PTPN1 (protein tyrosine phosphatase non-receptor type 1)
- PVRIG (PVR related immunoglobulin domain containing)
- RBM12B (RNA binding motif protein 12B)
- RECK (reversion inducing cysteine rich protein with kazal motifs)
- RFX5 (regulatory factor X5)
- SFN (stratifin)
- SH3BP5 (SH3 domain binding protein 5)
- TRMT5 (tRNA methyltransferase 5)
- UBE3C (ubiquitin protein ligase E3C)
- WNT6 (Wnt family member 6)
- ZMIZ1 (zinc finger MIZ-type containing 1)
- ZNF232 (zinc finger protein 232)
